PLEKHG6
Homo sapiens, CM4AI KOLF21J CRISPRi Gene Perturbation Atlas, Harmonizome

Up-regulated genes (249):
ABCC11, ADAM18, ADGB, ADGRG1, ADRA1B, AHSG, ANKK1, ANKRD23, ANO3, AOPEP, APOBEC2, AQP9, ARHGAP20, ARMH2, BHLHA9, BLOC1S2, BLOC1S3, BMP5, C11orf91, C19orf67, C1orf232, C20orf204, C2orf66, C8G, CAB39L,
CAPZB, CATSPER3, CBY2, CCDC110, CCDC187, CCDC9B, CCSAP, CCT3, CDC40, CDK16, CDX2, CERKL, CGB2, CHMP6, CIROP, CLN6, CNTNAP3C, COMMD9, COPE, COQ5, COX16, CTPS2, CTSF, CXCR2, CYP4F12,
DBX2, DDX4, DEFB107B, DEFB124, DEFB134, DES, DMRTC1, DQX1, DRG2, DSG3, DTX3, EGR2, EIF6, EMCN, ENPP6, EPX, ETV2, EZHIP, FAM177B, FAM90A26, FEV, FGF21, FIGLA, FLCN, FMO2,
FNDC1, FOLR2, FOXP3, FZD1, GAD2, GAL3ST2, GATA5, GBX2, GDPD3, GIMAP4, GJD2, GLOD5, GLT6D1, GML, GNAT1, GNGT1, GPR84, GPRC5A, GPRC5D, GSTT4, H1-6, HAPLN2, HEMK1, HHEX, HHLA2,
HLX, HSPD1, IFNAR1, IGFBP1, IKBKG, IMPG2, ITGB7, IZUMO3, KCNJ5, KDM3A, KIAA1755, KLHDC1, KLK15, KY, LGALS2, LIMS4, LIPJ, LRRD1, LRTM3, LTF, MAB21L1, MAD2L1BP, MAGEB2, MEOX1, MIA,
MIP, MMP12, MS4A12, MS4A15, MSLN, MTERF3, MTNR1B, MUC1, MYBPC3, MYEOV, MYL3, MYOC, NAT1, NDFIP2, NEU4, NFU1, NHERF2, NKX6-2, NLRP5, NR5A1, OIT3, OR2A1, OR52P1, PABPN1L, PAX3,
PCDHB1, PDC, PDILT, PHF6, PHLDA3, PIGZ, PIP4P1, PKP1, PLAAT2, PLEK2, PLEKHH1, PLEKHH2, PNLIPRP3, POLL, POTEF, POTEI, POU6F1, PPM1G, PRELID3B, PRR18, PRRX1, PRSS33, PRSS41, PSAPL1, PSG9,
PTH1R, RAB34, RBM20, REG1A, RETN, RHAG, RNASE13, RNF133, ROPN1B, RPL19, RPL3, RPL7A, RPS2, SAA4, SAMD14, SBDS, SCNN1A, SEPHS2, SGCA, SHE, SIGLEC11, SIGLEC9, SLC12A3, SLC17A8, SLC22A10,
SLC30A4, SLC38A8, SLC4A10, SLC5A1, SLITRK2, SMCO3, SMLR1, SNN, SNX12, SOAT2, SOCS2, SOSTDC1, SPDYE4, SRC, SRL, STARD6, SUMO2, SYT15B, TALDO1, TAS1R1, TDRD9, TERF1, TEX29, THEM5, TM4SF20,
TMCO5A, TMEM263, TMEM275, TMPRSS11D, TNPO1, TNS4, TOP1MT, TREML2, TRIM15, TTLL8, UMODL1, UNC93B1, USP16, VDAC3, VWA3B, VWA5B2, WFDC10A, XCR1, ZAR1L, ZDHHC12, ZNF132, ZNF580, ZNF596, ZSCAN12
